Experiment: SOX2 DEFICIENCY HUMAN GSE42937 CREEDSID GENE 347 DOWN
Species: Homo sapiens
Database: ChEA3 benchmark signatures
Content: genes that go down after a single transcription factor is knocked out, knocked down or overexpressed (GEO study)

Genes (249):
TTC1, HP, MYPN, STRADB, BTN3A2, BCCIP, GATAD1, PLEKHF2, ANKRD13C-DT, AK5, ZSCAN31, OSGEPL1, SNORA14B, OR5P3, NUAK1, TP53BP2, CHAMP1, UPRT, CASP6, PFN4, H1-6, FBN2, KRTAP5-5, BBS4, ASPRV1,
NSMCE4A, MIR19B2, SNORD52, SKA1, SCARNA1, OR51I2, OR2B6, DAPK1, ADAM20P1, SNORD51, MCUR1, COMMD3, RIPK2, ACOT13, FCER1A, STMN1, NDUFAB1, BMAL1, PCOTH, SUGT1P1, AMER1, FSHB, PFDN4, NGLY1, F3,
MGAT2, BTD, ZPBP2, PIGY, OR5K4, CMTM8, IL23R, FBXO34, GPR32, ZSCAN16, LRRC36, ARHGAP24, CHCHD3, SNORD14E, GGTLC2, IFNW1, TTC23, LRRC27, TMEM131L, MED10, CDKN2C, MIR106A, WDR44, PHC3, RNF115,
MIR103A1, OR56A5, DTD2, ATG4A, PNMA1, RPS27L, SOX2, FBXL19-AS1, SERHL2, BEND7, POTEA, HRH4, NARS2, NPY1R, ZNF578, VIPAS39, TIGD2, TAC1, DUSP19, TDRD7, PCDHB14, THBS1, MOCS3, MED27, FBXW10B,
TMC1, IFNAR2, UIMC1, IQCF2, OR4F17, MLYCD, OR11G2, SLAIN1, CCNY, KIF20B, LAMC2, TRIM64B, ZNF174, PRAMEF2, KRT12, ADAM21P1, PAX9, XKR4, STEAP1B, SMIM19, DEFB129, TGFBRAP1, TMEM192, HILPDA, HSD17B7P2,
GOLGA6C, IL5, DUS4L, KLRC4, ZCCHC14, SPRR2F, CATSPERH, E2F5, MAP2K5, ACAA2, PIGW, TIFA, DEFB109B, REG3G, COX18, STBD1, COX7B, MC5R, GID8, JAG1, ING2, PPP2CB, IFNG, TRIM45, SNORD80,
CRISPLD1, TBC1D30, YEATS4, ZNF124, GOLPH3L, TPMT, MIR29B2, BTG3, OR2A2, FAM47E, FST, GSTA5, PDCL3, APPL2, SNORA70C, FCF1, ATAT1, XRCC4, ELMOD1, NCK2, ZNF32, OR56A4, RNU5F-1, SCARNA14, SNORD113-3,
PSME3IP1, RGS20, LRRC37BP1, KRT6A, NRDE2, BCL9, ANKRD16, AP1S3, UMPS, BPIFA4P, PRSS40A, SNORD42A, TMEM254, PSME2, PAIP1, PHF7, PBX3, MRFAP1L1, ELAC1, DOP1B, NPCDR1, ORM1, SLC27A2, CRY1, LHB,
GDF9, TTC19, CCDC126, PIH1D2, SNRNP27, PNLIPRP1, PARP16, OR5AS1, OGFRL1, SNORA2A, DTX3L, SNORA2B, P3H2, SNORD61, POLB, COG2, MIR195, ANP32B, AASS, RRP36, SERF1A, GOLGA6B, MIR15B, PEX2, LPAR6,
ZUP1, GDE1, GPAT3, PPP2R2D, HIBADH, PIGH, ZNF708, FZD7, SNORA41, DNAJC8, PET117, TFDP2, PPIC, ARV1, TMSB4Y, INTS12, MED18, APOBEC4, GSDME, OR13C2, RAD9B, ITGA6, IP6K2, MSMO1
